Gene set: mebeverine-3193
Species: Homo sapiens
Database: Harmonizome dataset CMAP Signatures of Differentially Expressed Genes for Small Molecules
Set type: small molecule perturbation
Association: gene-small molecule associations by differential expression of gene following small molecule perturbation
Measurement: gene expression by microarray

Increased expression (99):
ACSBG2, ADAM22, ADH6, AFDN-DT, AGER, AMPD3, ANG, ARHGEF11, ASAP3, BIN1, BTF3P11, CCDC102B, CD1A, CD226, CD40, CD70, CDC25A, CGA, CLEC10A, COMMD4, CSHL1, CST1, CTSE, CWH43, DDO,
DDX28, DEFA5, DSPP, EFHC2, EMC3, FBXO40, FCER1A, FCMR, FPR1, GAS7, GLIPR1, GLS2, GPR27, GREM2, HERC2P3, HLA-DPA1, HLA-DQB1, LCOR, LILRB3, LPCAT4, MOCS1, MTSS2, MYCN, MZF1, NEURL1,
NPR1, OBSCN, OR2F1, PDE4B, PDLIM5, PHC3, PHLDA1, PLCB1, PPP1R1A, PRKCQ, PRKD1, PRSS50, PTGDR2, RAB33A, RASAL2, RPH3A, RPS6KA6, SLC34A2, SLC5A7, SLC9A3, SLCO2A1, SLURP1, SNTA1, SPAG8, SPTBN2,
SYN3, TECPR2, TEF, TFAP2A, TFDP3, TK2, TLE4, TM4SF1, TPMT, TRDMT1, TREM2, TSNAXIP1, TTC28, TTN, UBE2B, USP22, USP29, VCAN, WDR4, WNT3, ZMIZ2, ZNF214, ZNF358, ZNF507

Decreased expression (100):
ABCC2, ADCY7, ADGRG2, AFAP1, ALKBH4, ASPHD1, B3GNT3, BAHCC1, CAMKV, CAPN15, CASP9, CCDC69, CCDC88C, CCNK, CD53, CFD, CHAC1, CHST10, CLCF1, CRYBG3, CSF1R, CTDP1, CYP2R1, DCAF13, DENND2B,
DNAH17, DNAL4, DYSF, DZANK1, EHMT1, ELOVL4, ENTREP1, EXOC6B, FAM86C1P, FBXO4, FKBP8, FLCN, GABRA2, GBP2, GMPR, GNAZ, GNG4, HERC6, HOXC5, HSD17B14, IDI2-AS1, IKZF5, IL17RA, ITGA5, KCTD7,
KRT83, LATS1, LDHB, LOC729164, LYZ, MEIS1, MICAL3, NAA80, NDE1, NEUROD4, NFKBIB, NHEJ1, NLRX1, OPA3, OTUB2, PCDHA5, PECR, PHC1, PLCB3, PLD2, POLL, PPT2, PRSS22, PTK6, QSER1,
RPL10L, SCAI, SCGB2A2, SCNN1B, SERPINA5, SLC12A9, SLC20A2, SLC22A14, SLC25A23, SLC26A6, SNAPC2, SND1-IT1, SPRY2, SRD5A3, SRGN, STARD5, TCTN2, TIGD6, TMEM120B, TSC22D4, ULBP2, ZBTB6, ZNF227, ZNF768, ZSCAN2
